Gene set: LGR6 knockdown 96h PC3
Species: Homo sapiens
Database: Enrichr library L1000 Kinase and GPCR Perturbations
Set type: genes differentially expressed after knockdown, knockout, mutation or overexpression of the named gene
Resource: https://clue.io/

Up-regulated or higher (300):
AAK1, ABCC1, ABCC10, ABCD3, ABHD18, ACAP2, ACVR1, ADAMTSL2, AGO4, AGRN, AMH, ANKRD28, AP5Z1, APOA1, ATF4, BBS7, BICRA, BLZF1, BNIP2, BSDC1, C5, C5orf22, CA11, CACNB2, CADPS,
CARF, CCDC181, CCDC57, CD52, CDO1, CEP162, CEP290, CEP350, CERNA1, CES1, CFTR, CHD8, CHRNB4, CLDN1, CMKLR2, CMTR1, CNBP, CNOT8, COL4A4, CORT, CRYBB2P1, CSDE1, CSNK1D, CSNK1G1, CSTPP1,
CXXC1, CYB5R4, DENND4A, DHRS2, DHX34, DKK2, DNASE1L2, DOC2A, DOCK3, DOT1L, DPM1, DYRK3, E2F3, ENTPD3, EPB41, EPS15L1, ERI3, EXO5, EXOC7, FAM193A, FASTKD1, FBLN2, FBXO4, FBXW12, FCGR1BP,
FCGR2A, FDXR, FGF8, FLJ20712, FLJ21369, FMO6P, FOXI1, FSCN2, FYN, FZD3, GATC, GBA1LP, GDNF, GGA1, GGA3, GPR132, GRB10, GRM5, GSC2, GTF2F1, GTF2I, GTF2IRD1, GUCY1A2, GYPE, H2AC14,
H2AC6, H2BC11, H2BC3, HBP1, HHLA2, HIVEP1, HOXB9, HP, HPCAL4, HPR, HSD17B1, HSPH1, HTN3, HUS1, ICAM1, ID1, IFNGR1, IFT88, IGKV1D-8, IKBKB, IL20RA, INPPL1, INTS8, IQCB1, IQCK,
IQSEC3, IRF3, KCNQ1DN, KCTD17, KDM3A, KDM4A, KIAA0319L, KIF25, KIF25-AS1, KIF5A, KLF17P1, KLHL28, LARS1, LGI1, LINC00597, LINC03124, LOC100130741, LOC220077, LOC399491, LRRC1, LRRC37A3, MAP4K5, MAPKAPK5, MBD2, MBNL3,
ME2, MED17, MED31, MEGF9, MFSD11, MINK1, MORC1, MOS, MTO1, MUC7, NAIP, NAP1L2, NBPF10, NBR2, NCLN, NDFIP1, NEUROG1, NIPBL, NLGN4X, NR2C1, NTM, NTRK3, NUP214, OAZ2, OR3A2,
OR7C1, OTUB1, PAIP1, PANX1, PAPOLG, PCDHA2, PCDHB6, PCDHGA8, PEX16, PGLS, PGP, PHF3, PHLDA3, PHLPP1, PIK3C3, PIP5K1C, PKD2L2, PKDREJ, PKP4, POLR2E, PPP4R2, PRAF2, PRICKLE3, PRKDC, PRKRIP1,
PROC, PSG1, RAB29, RAB5B, RABGGTA, RALA, RALGPS2, RAPSN, RARS2, RB1CC1, RBCK1, REL, RIMS2, RMC1, RNF185, RNF19B, RNF2, RNF8, RNFT1, RPA4, RPH3A, RPRD1A, RREB1, RTF1, RUNDC3A,
RUNX1, RXFP3, SAP30L, SCAI, SCGB1A1, SCN7A, SCRN3, SELENOW, SGK1, SHFL, SHH, SLC25A4, SLC2A11, SLC4A5, SLC6A16, SLC9A6, SLC9A7, SMIM14, SMIM2, SMPDL3B, SND1-IT1, SNPH, SOD2, SOHLH2, SOX30,
SPIDR, SREBF2, SRPRA, ST3GAL5, ST6GALNAC5, STAM2, STEEP1, SUPT7L, SYNGR4, SYNPO2L, SYT12, TAAR2, TAF7, TAOK1, TBC1D22B, TEX28, TH, THTPA, TJP3, TMEM144, TMEM41B, TNFRSF21, TOX3, TRIM36, TRMT44,
TTBK2, TXLNG, UBAP2L, UBXN2B, UNC93A, VPS53, WIPI1, XPNPEP3, ZBTB6, ZCCHC8, ZFAND6, ZNF157, ZNF175, ZNF189, ZNF254, ZNF292, ZNF354A, ZNF365, ZNF480, ZNF484, ZNF493, ZNF675, ZNF721, ZNF839, ZSCAN31

Down-regulated or lower (300):
SENP6, CHRNA2, POLM, NME7, RPS15, PRPF31, TTC12, RPS8, E2F1, AFG2B, FAHD2A, WDR4, SPATA31C2, GIPR, DDX47, BBS4, ATP8B2, DOCK10, CDCA3, LOC80054, ZWINT, ZDHHC13, MMP26, CLDN8, MUC6,
GAS1, HJURP, CASR, PLK4, YY1AP1, CCDC86, PPM1B, TYRO3, NCAM2, PEX1, CSNK1G2, CDH16, DMAC2, GFER, DSG2, MAP2K6, MTHFR, TBL1Y, PSPN, PAQR5, GABRG3, DUT, CAPN11, CXCR3, SLC35C1,
PLAGL2, ZNF696, MTERF3, BCORL1, BIN1, TRAF2, NPHS2, NPR1, TTC38, TUBA3C, ATXN7L1, KIF15, RFC3, ADH6, NR2C2, C22orf31, SMPD1, IGFALS, MYO19, IL19, SRRT, ERG, NDUFAF5, ZBTB5, MCM10,
PNPLA2, MRPS28, SGK2, MMS19, CHAF1B, STAT5B, USP9Y, AQP6, C2orf72, NUP188, AASS, CENPT, ZNF747, ZNF771, VPS52, PRKACG, MAD2L1, STAT3, ATF7, MRPL46, IFNA6, PKMYT1, TFPI2, ZBTB32, YARS2,
GSTM2, KSR1, CDK2AP2, SPC25, ARFGAP1, GREM2, LOC100287590, INTS11, GNPDA1, TAOK2, NCOA2, ARHGEF17, MIS18A, WRAP53, CPNE7, TBXT, KLKB1, LONP1, FEN1, ASB7, ROBO4, ALDH1L1, HOXC4, CDC6, RFC5,
RWDD1, MCPH1, SLC13A3, FAM163A, PRDM13, IL16, CLDN9, SLC18A1, SYDE1, GTF2F2, TUBA4A, EXOSC2, TNIP3, CINP, NME1, PTGER1, PTPA, MEAF6, KIR3DX1, KCNC3, KCNG1, TNFRSF1B, SOX12, UBE2I, DPF1,
CAPG, CSTF2, NELL1, SMO, WWOX, CHST3, RAB1A, SNRPB2, PF4, LOC100294145, RAN, GLG1, KIF4A, APBA1, LILRB3, PACRG, CLCNKB, GLI1, TSPOAP1, METTL13, UBXN6, EPCIP, NAA35, NACA2, DNAAF8,
SLC66A3, IFT56, COPS7A, LOC730227, LOXL2, CCT5, MSH6, HLCS, PDE4D, DHX15, NPAS1, TYMS, SRRM1, FARS2, PTAFR, ZNF207, DNM1L, BARX2, NLRP1, RECQL5, GABARAPL3, NCOR1, MACROH2A1, LEPR, CDC25C,
PCDH1, ULBP1, TTK, KRI1, EGOT, TM9SF3, VCL, NDUFA9, MIPEP, EEF1A2, CACNG5, FEV, PCLAF, FANCC, TESMIN, SAE1, KPNA3, ENG, ARL14, RABL6, ENDOU, COLQ, TRPV5, TFDP1, MRPL4,
GPR135, TNFRSF25, UBOX5, SLC30A5, ZNF263, COA1, SEC24D, FIRRM, THAP3, HS3ST3B1, EREG, RHOC, EYA3, ZNF324B, RPS16, ASIC4, P3H1, OSM, DERA, SSTR5, THUMPD2, WNT8B, C14ORF56, LRPPRC, AGK,
RPS9, ACSL1, FYCO1, WDHD1, TRIM3, CLK2, ICE2, PDX1, DTL, GLB1L, GOLGA2P5, POLR2C, MAP4K3, ADRA2C, JPT2, HSD17B14, CEP97, EXT1, RPL37A, GID8, COA7, CAMK4, AQP2, ITGAE, CCDC9,
BHMT2, ADAM20, TRAIP, MFAP3, KL, MICU1, NPC1L1, LYZL6, LFNG, NPPA, KAT8, AKIRIN2-AS1, WNT10B, TRAF1, NRBP1, POLR3K, LIN7A, BUB3, ANKS1B, CHST10, RRM2, FANCA, ZKSCAN7, KLHL29, CCDC70
